# GSE203408 2 V 3 CURCUMIN HUMAN

Organism: Homo sapiens
Source: Enrichr library RummaGEO DrugPerturbations 2025
Set type: genes differentially expressed after treatment with a drug or compound
Resource: https://rummageo.com/

Up-regulated or higher (8):
- CXCL8 (C-X-C motif chemokine ligand 8)
- CXCL5 (C-X-C motif chemokine ligand 5)
- CYBB (cytochrome b-245 beta chain)
- SOD2 (superoxide dismutase 2)
- B2M (beta-2-microglobulin)
- LYZ (lysozyme)
- IL1B (interleukin 1 beta)
- FTH1 (ferritin heavy chain 1)

Study: GSE203408
